# Recover Permitted Βrapko Establishing GSE130910 2

Organism: Mus musculus
Source: Enrichr library RNAseq Automatic GEO Signatures Mouse
Set type: genes differentially expressed between conditions of a GEO RNA-seq study

Up-regulated or higher (250):
Plppr4, Rgs17, Tead3, Pde4d, Prr29, Pkp3, Resp18, Ccl28, Sorl1, Rem2, Ppy, Mapkapk3, Zc3h12a, C2, Pcdhgb2, Klhdc8b, Sh3bgrl2, Orm1, Chgb, Gabbr2, Gm15501, Spon2, Aldh1a3, Dennd2b, Slc33a1,
Pcdhga8, Akr1c13, Pyy, Dach2, Pigu, Col12a1, Ppp1cc, Slc25a24, F2rl1, Itga2, Klf11, Nme7, Grb7, Kcnk1, Prokr2, Scml4, Cd164, Iapp, Frk, Fut4, Slc6a14, H2bc27, Serpina3n, Pak5, Zfp932,
Psme2b, B430203G13Rik, Glb1l2, Lgals3bp, Timeless, Slpi, Kcnc2, Tent5a, Klf10, Zfp595, Obi1, Sgms2, Fubp3, Frzb, Ypel4, Fbxo27, Pde1c, Bmp3, Tnfsf10, Magee1, Mlxipl, Gm12258, Dkk2, Ceacam1, Cfb,
Sst, Zfp2, Gm15542, Gm15387, Marveld2, Amigo2, Ccser1, Myo19, Cish, Gm14410, Osbpl3, Tmem59l, Wdr20, Kat2b, Cwf19l1, Rab39a, Tmtc1, Syt13, Igf1r, Gcnt3, Nfkbiz, Scgn, Cdr1, Nfasc, Tmsb15b1,
Pdyn, Zfp729b, Macroh2a2, Il1r1, Tmem108, Ppargc1a, Ccdc180, Enpp4, Ca15, Gm20518, C730034F03Rik, Sipa1l1, Birc3, Bcl3, LTO1, Dnaaf2, Rgs4, Cyp4v3, Qrsl1, Steap4, Asah2, Ly6e, Celf4, Sftpd, Akr1c19,
RP23-154H18.2, Sema3e, Tmem130, Mapk13, St6galnac5, Bsn, Gucy2c, Diras2, Rnf213, Atp2a3, Lcn2, St8sia3, Abraxas2, Gdpgp1, Mok, Cebpd, Ikzf4, Dnajc28, Pou2f1, C8b, Zfyve26, Mex3d, Shisal2b, Serpina7, Ccpg1,
2200002D01Rik, Esrrg, Sema4a, Tifa, Gm8956, Ptpn3, C1ra, Mapk15, Gm5518, Ascl1, Cela1, Gpc4, Pik3cd, Gm28040, Stxbp6, Spint2, Slco1a6, Rbpms2, Stambpl1, Syt17, Prps2, Lrg1, Tnfrsf11b, Plekhh2, Gsdmd,
Tmprss2, Rnls, Acly, Rai2, Sez6l, Serpina3f, Gm10778, Ttc9, Chi3l1, Tapbp, C1galt1, Rhox8, Pcdhgb7, Scg5, Degs2, Dlk1, Myl7, Fmc1, Eogt, Zfp995, Mier3, 4930444P10Rik, Zbed6, Il15ra, Gbp6,
Zfp39, Col9a3, Ache, Mest, Bhlhb9, Socs3, Ins1, Or51ab3, Ly6h, Rbp4, Sgpp2, Epb41l4b, Cxcl5, Gpr39, Fos, Sowahc, Acp3, Cd82, Psd3, Muc1, Serpina10, Alcam, Adam22, Anxa4, Folr1,
5830417I10Rik, Rnf182, Stap2, Slc16a12, Gmfg, Entpd3, Ccdc28a, Vnn3, Cltrn, Esrp2, Galnt2, Itgb8, Dus4l, Ccsap, Cgn, Cdcp1, Nnt, Hpse, Mmp16, Abcc4, Txnip, Dock1, Pde7b, Alpk1, Slc4a4

Down-regulated or lower (250):
Aasdh, Agap2, Agfg2, Ahdc1, Aif1, Akap1, Akna, Amd-ps3, Angptl6, Ankrd44, Apoe, Arap3, Arhgap10, Atad2, Atad3a, Atf7ip, Atp11c, Atp6-ps, Atp8b5, Aurka, AW822252, B3gnt2, B3gnt9, Bcl2a1d, Bmp2k,
Brd9, Brsk1, C1qb, C1qc, C3ar1, Calb1, Calu, Cask, Ccdc116, Ccdc80, Ccl2, Ccl6, Ccnb2, Ccnd3, Cd248, Cd300a, Cd52, Cd53, Cd68, Cdh11, Cenpf, Chpt1, Clec7a, Cmtm7, Cnnm1,
Col15a1, Col3a1, Col6a1, Col6a3, Col8a1, Comt, Cox6a2, Cryab, Ctcfl, Ctsh, Ctss, Cx3cr1, Cyb5r1, Cyba, Cybb, Cyth4, D17H6S53E, Ddit3, Ddx23, Cit, Dnm3, Dok4, Dpysl2, E2f1, Eepd1,
Emp1, Exoc8, Fabp5, Fam162a, Fam50a, Fanci, Fap, Fbl-ps2, Fcgrt, Fdxr, Ferry3, Fgd1, Fhl3, Fkbp7, Fmod, Fn3krp, Fndc5, Foxp2, Fxyd5, Fyb1, Galnt17, Get1, Gm10123, Gm11225, Gm12792,
Gm13736, Gm18959, Gm19087, Gm2026, Gm4034, GM42641, Gm4294, Gm43960, Gm6808, Gm7389, Gm9443, Gnaz, Gnl3, Gpc1, Gpnmb, Hapln1, Hebp1, Hmmr, Hmox1, Hspa1a, Hspa1b, Hspa9, Igf2bp2, Igfbp3, Il7r,
Inpp5d, Iqcb1, Itga5, Itgal, Katnip, Kif20a, Klhl32, Laptm5, Ldha, Lgals1, Lgals3, Llgl1, Lmbrd1, Lonp1, Lpl, Lrrc8a, Lum, Lyz2, Macrod1, Man2c1, Map3k1, Marf1, Matn2, Mc1r, Med8,
Mettl3, Mfap2, Mif, Mki67, Mns1, Ms4a6d, Ms4a7, Nckap1l, Neil3, Nfia, Nfkbil1, Ngfr, Nmd3, Npffr1, Obsl1, Ogfrl1, Pabpc4, Pagr1a, Paip1, Pak2, Pax8, Pcna, Pcolce, Pde6a, Pecam1,
Pgap6, Phkg1, Phkg2, Plau, Plce1, Polg, Postn, Ppic, Ppm1h, Ppp1r16b, Cap1, Prtg, Prune2, Psrc1, Ptger4, Ptn, Qki, Rabgap1, Rarb, Rdh9, Rell2, Rorb, RP23-296K6.1, Rpl10-ps3, Rpl12,
Rps12l1, Rps2, Rrm2, Rrp12, S100a4, Samtor, Sass6, Sbk1, Cd36, Scd1, Sergef, Serpinh1, Sh3pxd2b, Slc11a1, Slc16a3, Slc16a9, Slc26a6, Slc39a1, Slc39a2, Slitrk2, Slx1b, Smc2, Smtn, Specc1, Srgn,
Ssh2, Stk17b, Stox2, Strn, Syt11, Tacc1, Tbata, Thumpd3, Tmem170, Tmem87a, Tmf1, Tnfaip6, Top2a, Tor1aip1, Trib3, Trim2, Tsga10, Tyrobp, Ube2c, Vim, Wfdc17, Wtap, Ythdf2, Zbtb38, Zfp346

Study: GSE130910
